Organism: Homo sapiens
Source: Enrichr library SysMyo Muscle Gene Sets
Set type: genes differentially expressed in disease samples or models against controls
Resource: http://sys-myo.rhcloud.com/

Down-regulated or lower (300):
2810417H13RIK, 9330159F19RIK, A630033H20RIK, ADGRA2, ADORA2B, ALOX5AP, AMOT, AMOTL1, ANGPTL2, ANLN, ANO5, APOL10B, ARHGAP11A, ARHGAP18, ARL4C, ASF1B, ASPN, ATAD2, ATP2A1, AURKB, B3GALT1, BEND6, BICC1, BRCA1, BRSK1,
BUB1, BUB1B, C130026I21RIK, C330027C09RIK, CA3, CAR13, CASP12, CASP3, CAV1, CAV2, CBR2, CCL9, CCNA2, CCNB2, CCND1, CCNE1, CCNE2, CCNF, CD34, CD36, CDCA5, CDCA7, CDCA7L, CDH10, CDK1,
CDK14, CDON, CDT1, CENPI, CENPK, CENPM, CEP55, CFH, CHAF1B, CHEK1, CHEK2, CKS1B, CLMP, CMBL, CNTNAP5A, COL12A1, COL1A1, COL1A2, COL3A1, COL6A1, COL6A3, COLEC12, CORO2B, CP, CPQ,
CPT1B, CSN3, CTHRC1, CYB5A, CYP1B1, CYP39A1, DAB2, DBF4, DCN, DDAH2, DIAPH3, DNMT1, DOCK1, DPYD, DTL, DUSP1, EBF1, ECT2, EDIL3, EDN1, EFNB2, EMP1, ENHO, EPHA3, EPHA7,
EPHB6, EPHX1, EREG, ERMP1, EVI2A, EYA1, F2R, FAM111A, FBXO5, FIGNL1, FITM1, FOXM1, FSCN1, FSTL1, GAS1, GAS2, GDF11, GDPD5, GFRA1, GHR, GJA1, GM10336, GM17434, GPM6B, GRIN2A,
GSTA4, GSTM2, GULP1, H1-1, H1-5, H2AC15, H2BC15, H4C14, H4C2, H4C6, HACD4, HAS2, HELLS, HHIP, HMMR, HPCAL1, HS3ST1, HTRA1, IFI203, IGFBP2, IGFBP5, IL17RC, INCENP, IRS1, ISLR,
KIF11, KIF15, KIF18B, KIF20A, KIF21B, KIF23, KIF2C, KIF4A, KIRREL3, KNL1, KNTC1, LBH, LGALS3BP, LGALS9, LIFR, LIG1, LMNB1, LRCH2, LRIG1, LRRC17, LY6C1, LY6E, LY6S, MAD2L1, MAN2A1,
MAPRE2, MASTL, MATN2, MBOAT1, MCM2, MCM3, MCM4, MCM5, MCM6, MCTP1, MEDAG, MELK, MGP, MKI67, MLKL, MMD, MMP16, MMS22L, MOV10, MRGPRF, MTR, MYBPC1, MYF5, MYL9, NCAPD2,
NCAPD3, NCAPG, NCAPG2, NCAPH, NEDD9, NEIL3, NEK2, NET1, NGF, NID2, NKAIN1, NR1I3, NR1I4, NRG1, NRN1, NRP1, NRP2, NSG1, NUF2, NXN, OGN, OXCT1, P4HA3, PBK, PCDH19,
PCOLCE, PDGFC, PDGFRL, PEG3, PFN2, PGAM2, PGF, PIMREG, PLAU, PLEKHH1, PLK1, PLK4, PLSCR2, PML, POLE, PRC1, PRIM1, PRKAR2B, PROS1, PRR11, PRRX1, PTPRD, PYGM, RACGAP1, RAET1D,
RAET1E, RALGDS, RBL1, RCN3, RND3, RNF157, RSPO3, SARDH, SCN7A, SEMA3C, SEMA3D, SEMA5A, SGO2, SHCBP1, SIX1, SKA3, SLC24A3, SLC43A3, SMC2, SPAG5, SPC25, SPRY2, STIL, TCF19, TECRL,
TGM2, THEM6, THSD7A, TKT, TMEM119, TMOD1, TOP2A, TOPBP1, TPX2, TRDC, TRDJ1, TRDN, TSPAN15, TTK, TTYH3, TUBB, TYMS, UBE2C, UGCG, UHRF1, VCAN, VEGFD, VWA5A, ZIM1, ZWILCH

Gene list: MGS206 C2c12 myotube day2 diff exogenous myogenin v control GSE25763
Study: GSE25763
